Organism: Homo sapiens
Source: Enrichr library LINCS L1000 Chem Pert
Set type: genes differentially expressed after treatment with a drug or compound
Resource: https://clue.io/

Up-regulated or higher (23):
- AKR1B10 (aldo-keto reductase family 1 member B10)
- ARPP19 (cAMP regulated phosphoprotein 19)
- BRD2 (bromodomain containing 2)
- C8orf33 (chromosome 8 open reading frame 33)
- CD36 (CD36 molecule (CD36 blood group))
- CPT1A (carnitine palmitoyltransferase 1A)
- IGFBP2 (insulin like growth factor binding protein 2)
- LGALS4 (galectin 4)
- MED1 (mediator complex subunit 1)
- MINDY1 (MINDY lysine 48 deubiquitinase 1)
- NQO1 (NAD(P)H quinone dehydrogenase 1)
- PAN2 (poly(A) specific ribonuclease subunit PAN2)
- PDLIM1 (PDZ and LIM domain 1)
- PLAAT3 (phospholipase A and acyltransferase 3)
- PLPP2 (phospholipid phosphatase 2)
- RASA4 (RAS p21 protein activator 4)
- SLC26A3 (solute carrier family 26 member 3)
- SLC27A2 (solute carrier family 27 member 2)
- SQSTM1 (sequestosome 1)
- TDO2 (tryptophan 2,3-dioxygenase)
- TOB1 (transducer of ERBB2, 1)
- TPD52 (tumor protein D52)
- WT1 (WT1 transcription factor)

Down-regulated or lower (57):
- ZIC1 (Zic family zinc finger 1)
- TM4SF1 (transmembrane 4 L six family member 1)
- VCAN (versican)
- TPM4 (tropomyosin 4)
- ACOT9 (acyl-CoA thioesterase 9)
- DPYSL2 (dihydropyrimidinase like 2)
- SPOCK1 (SPARC (osteonectin), cwcv and kazal like domains proteoglycan 1)
- FILIP1L (filamin A interacting protein 1 like)
- BNIP3 (BCL2 interacting protein 3)
- CAST (calpastatin)
- IGHM (immunoglobulin heavy constant mu)
- CKAP4 (cytoskeleton associated protein 4)
- SC5D (sterol-C5-desaturase)
- BNIP3L (BCL2 interacting protein 3 like)
- TFPI (tissue factor pathway inhibitor)
- TNS1 (tensin 1)
- TFRC (transferrin receptor)
- SERPINE1 (serpin family E member 1)
- PKIG (cAMP-dependent protein kinase inhibitor gamma)
- IDH2 (isocitrate dehydrogenase (NADP(+)) 2)
- TPSB2 (tryptase beta 2)
- HIGD1A (HIG1 hypoxia inducible domain family member 1A)
- LOXL1 (lysyl oxidase like 1)
- BEX1 (brain expressed X-linked 1)
- PROM1 (prominin 1)
- C3 (complement C3)
- PNMA2 (PNMA family member 2)
- PRSS23 (serine protease 23)
- INHBA (inhibin subunit beta A)
- PXMP2 (peroxisomal membrane protein 2)
- MYH10 (myosin heavy chain 10)
- STK17A (serine/threonine kinase 17a)
- CSRP1 (cysteine and glycine rich protein 1)
- RELN (reelin)
- SPARC (secreted protein acidic and cysteine rich)
- PLOD2 (procollagen-lysine,2-oxoglutarate 5-dioxygenase 2)
- ADAMTS1 (ADAM metallopeptidase with thrombospondin type 1 motif 1)
- TPM1 (tropomyosin 1)
- CADM1 (cell adhesion molecule 1)
- SERPINB1 (serpin family B member 1)
- TMEM45A (transmembrane protein 45A)
- LCN2 (lipocalin 2)
- FERMT2 (FERM domain containing kindlin 2)
- IGFBP3 (insulin like growth factor binding protein 3)
- PPP1R3C (protein phosphatase 1 regulatory subunit 3C)
- SLC1A1 (solute carrier family 1 member 1)
- NREP (neuronal regeneration related protein)
- LTF (lactotransferrin)
- S100A9 (S100 calcium binding protein A9)
- ALDH1A3 (aldehyde dehydrogenase 1 family member A3)
- TPSAB1 (tryptase alpha/beta 1)
- HPRT1 (hypoxanthine phosphoribosyltransferase 1)
- CDH2 (cadherin 2)
- LOX (lysyl oxidase)
- SLPI (secretory leukocyte peptidase inhibitor)
- TMEM47 (transmembrane protein 47)
- DLC1 (DLC1 Rho GTPase activating protein)

Gene list: LJP009 HA1E 24H-SYK-inhibitor-10
